Organism: Homo sapiens
Source: Harmonizome dataset LINCS L1000 CMAP Signatures of Differentially Expressed Genes for Small Molecules
Set type: small molecule perturbation
Association: gene-small molecule associations by differential expression of gene following small molecule perturbation
Measurement: gene expression by L1000 assay

Increased expression (30):
CNN3, NIBAN1, ACTB, PLCB1, CDC42, SSX2IP, GPER1, CA2, SOX9, ENC1, 1060P11.3, XIST, ENO1, RHOBTB1, SSBP2, CARHSP1, PHLDA1, ITGA6, ALAS2, MME, FOXG1, LGALS3, CCNG2, ID4, DACH1,
ATP6V1D, S100A12, SATB2, DEPP1, CCR2

Decreased expression (60):
- ALCAM (activated leukocyte cell adhesion molecule)
- RRP1B (ribosomal RNA processing 1B)
- KHDRBS3 (KH RNA binding domain containing, signal transduction associated 3)
- PRPF40A (pre-mRNA processing factor 40A)
- CD44 (CD44 molecule (IN blood group))
- TYRP1 (tyrosinase related protein 1)
- CDK6 (cyclin dependent kinase 6)
- SORD (sorbitol dehydrogenase)
- ADGRG2 (adhesion G protein-coupled receptor G2)
- NFIB (nuclear factor I B)
- CDC50B (cell division cycle 50 P4-ATPase accessory subunit B)
- TTC19 (tetratricopeptide repeat domain 19)
- SLC38A1 (solute carrier family 38 member 1)
- COMP (cartilage oligomeric matrix protein)
- AK2 (adenylate kinase 2)
- OLFM1 (olfactomedin 1)
- SMAD2 (SMAD family member 2)
- DEGS1 (delta 4-desaturase, sphingolipid 1)
- ATF3 (activating transcription factor 3)
- AKR1C2 (aldo-keto reductase family 1 member C2)
- AQP3 (aquaporin 3 (Gill blood group))
- CTNNAL1 (catenin alpha like 1)
- FABP5 (fatty acid binding protein 5)
- ADGRE5 (adhesion G protein-coupled receptor E5)
- SLC39A6 (solute carrier family 39 member 6)
- TPR (translocated promoter region, nuclear basket protein)
- CP (ceruloplasmin)
- WDR3 (WD repeat domain 3)
- MEIS1 (Meis homeobox 1)
- TMEM45A (transmembrane protein 45A)
- ZMYM2 (zinc finger MYM-type containing 2)
- THAP11 (THAP domain containing 11)
- TLCD3A (TLC domain containing 3A)
- COL10A1 (collagen type X alpha 1 chain)
- SFN (stratifin)
- SCG5 (secretogranin V)
- MLEC (malectin)
- NAAA (N-acylethanolamine acid amidase)
- TPM1 (tropomyosin 1)
- TOP2A (DNA topoisomerase II alpha)
- GAS1 (growth arrest specific 1)
- CCL19 (C-C motif chemokine ligand 19)
- MTHFD2 (methylenetetrahydrofolate dehydrogenase (NADP+ dependent) 2, methenyltetrahydrofolate cyclohydrolase)
- TRIM14 (tripartite motif containing 14)
- SYBU (syntabulin)
- CTSL (cathepsin L)
- IRS2 (insulin receptor substrate 2)
- YBX3 (Y-box binding protein 3)
- NUP62 (nucleoporin 62)
- TSPAN13 (tetraspanin 13)
- CRABP1 (cellular retinoic acid binding protein 1)
- HPGD (15-hydroxyprostaglandin dehydrogenase)
- SLC35A3 (solute carrier family 35 member A3)
- DDX3Y (DEAD-box helicase 3 Y-linked)
- BEX3 (brain expressed X-linked 3)
- CD69 (CD69 molecule)
- LAMB3 (laminin subunit beta 3)
- CYP26B1 (cytochrome P450 family 26 subfamily B member 1)
- TSPYL5 (TSPY like 5)
- CCND1 (cyclin D1)

Gene set: BRD-K35559145_Methotrimeprazine maleat salt_VCAP_6.0_h_10.0_um
